Gene set: Silvestrol MDA-MB-231 25nM-1hr GSE61375
Species: Homo sapiens
Database: Enrichr library RNA-Seq Disease Gene and Drug Signatures from GEO
Study: GSE61375
Set type: genes differentially expressed between conditions of a GEO RNA-seq study
Resource: http://www.ncbi.nlm.nih.gov/geo/

Up-regulated or higher (496):
ERMN, H2AC19, RP11-467J12, RP11-212D19, RP11-690D19, IL1A, RPS4Y1, RPS27AP3, RP11-545J16, CLEC2D, EIF3C, CARD9, CTD-2410N18, RP11-446E24, ATF3, ID1, KRT8P34, EGR1, RPL23AP55, RP11-241J12, IL6, RP11-603J24, DNAI7, PCDHB8, KLHL32,
OBI1, BOLA2B, SNRPEP6, VPS26BP1, CBLC, PMPCAP1, MT2A, RP5-874C20, SGK1, AC007318, RPL5P18, RPL17P44, LCT, RP11-3J10, ST13P15, NPM1P43, RP11-403P14, ATP5MGP3, NPM1P18, AC005102, AC009963, PWP2, RPL35AP35, AC073135, RP11-1021N1,
AC037459, NFKBIA, RP11-302M6, IER3, RP11-305L7, ATP5F1AP2, CEBPD, RPL23AP47, RP11-216M21, HOXC12, AC009237, RP11-953B20, H3C14, TMSB4Y, RP11-616L12, CSF2, RP4-597J3, RP11-613G13, SLC25A5P5, NEDD8-MDP1, ABCB5, ATP5MGP2, C1QBPP2, KRT18P17, S100A4,
AR, RPS20P35, ZNG1C, ZNF14, PXT1, CTD-2122P11, RP11-23J18, RP11-38C17, VSIG8, RP11-388B24, GAPDHP46, SKA2P1, EIF4BP4, AC145212, RP11-270C12, AP000721, H3C15, H1-5, RP11-631M6, ANKRD20A2P, RPL7P12, CCL20, RBPJP6, KRT18P51, RPF2P1,
RAC1P2, ZNF658, ATF4P4, HMGB3P10, FEM1AP1, EFL1P1, KRT73, ZNF92, PSAT1P1, PPP1R15A, AC007618, NPM1P33, LIN7A, TUBB4A, AC104534, C14orf39, ZFP36, BTF3L4P2, ARMC10P1, MTERF4, KRT18P33, EIF3LP2, FEZF2, TUBB8P8, OSTCP1,
GOLGA8O, NPM1P45, RP11-73B8, MT1X, LDHAP4, LDHAP3, UPF3AP2, RP11-215A21, SUMO2P7, SPATA31D3, ZNF564, FPGT-TNNI3K, CORO7-PAM16, SRP9P1, AC078899, CXCL1, SUMO1P4, PPP5D1P, RP11-490G8, TPI1P1, CGB8, ZNF671, RP11-368N21, NDUFA5P3, CLCA3P,
RP11-101E3, RP11-444J21, H3P36, KRT18P20, CTD-2207O23, FAM110D, MT1H, KRT18P18, NIFKP9, RP11-566F5, BMS1P11, RP11-382A20, KRT18P65, KRT18P48, CTC-487M23, TMEM232, THUMPD1P1, RPL15P3, RP11-380G5, KRT8P33, PRPH, AK8, RP11-162P23, MIX23P1, RP3-375P9,
NPM1P26, RPSAP15, H3P4, TMSB4XP4, RPL13P, SPANXN1, NUGGC, RPL24P4, ASNSP1, ATP5F1AP10, SPATA4, FABP5, TP53TG5, F8A2, MAGEA2B, AC007560, CTC-232P5, ATP5F1CP1, HNRNPA1P51, NPM1P38, RP11-494K3, RPL36AP55, HMGN2P5, TUBB8P9, SEC61B,
HMGN2P3, ARPC3P5, POU4F2, XXBAC-BPG246D15, FAM133DP, CKS1BP6, AC005740, RP11-1012A1, RP11-302F12, TMSB4X, NDUFA5P12, RP11-552J9, ATP5PDP4, GARIN5A, H2BP2, KRT8P41, RP1-102E24, TUFMP1, SLC17A3, TPI1P3, C12orf57, STON1-GTF2A1L, SIK1, SMPD4P1, MESP2,
NHP2P1, CCNB2P1, GAPDHP65, RP11-70F11, ATG10, KRT18P43, ABCC6P1, ZIC5, UQCRFS1P2, MAF, GSG1L, CLEC3B, RP11-697E2, RPS7P8, RP11-129B9, NPHP3-ACAD11, SEC61G, FABP5P1, KRT18P62, HES7, NIFKP4, RP11-1072N2, KATNBL1P6, RPL18AP7, MROH7-TTC4,
PMS2P5, GAPDHP39, KRT18P27, NPM1P27, FOS, SLC7A5P2, EGR2, CSF3, KRT18P28, LYPLA2P1, RP11-673E1, WI2-89927D4, HNRNPA1L2, PRELID3BP3, SUGT1P3, RP11-536C10, RP11-15E1, RPL19P14, AP005901, TMSB4XP2, RHEBP2, FABP5P10, NUAK2, CH17-270A2, H3-7,
IL9R, H1-1, SEPTIN7P5, RPL31P28, KRT8P37, TICAM2, RPS13P2, CTD-2006C1, RP11-77K12, RP11-90E9, AC003002, SLC7A5P1, HSPB1P1, UBE2CP1, RPL36AP51, RP11-14K2, RP1-96H9, SP8, OSTCP6, HNRNPA3P2, RP11-300I6, POU2F3, ACSBG1, COPS8P2, CTD-3105H18,
TUBB4AP1, MOB4, KRT8P48, RP11-45P22, RP11-367E12, AFP, FOXF2, CTD-2349B8, H2BC12L, RP1-22N22, H2BC19P, IL16, TRBV11-3, ABCB10P1, PTGS2, CYP2J2, HCN1, IL1B, RP11-151H2, PGAM1P12, CXCL2, RP11-490H24, LLFOS-48D6, AC003006, ZNF22,
NPM1P2, AC006033, AIMP1P1, AP000654, NME2P1, KLF10, SOCS5P3, DPH3P1, S100A6, RP11-382B18, HSD17B7P2, HINT3, RP11-514P8, HMGN2P4, RP11-665C16, UQCRB, PDCD6IPP2, ACTG1P3, ARL2-SNX15, RPL5P1, RPS18P9, ABBA01000934, AL772307, RPS15AP24, RP11-621K7,
NFKBIZ, ATP5PBP5, CXCL3, CTD-2026D20, AC092835, RP11-307I14, RP11-240E2, POU3F3, FOSB, H4C15, RP11-1148O4, RP11-452D2, GTF2IRD2P1, AC006538, RPS4XP7, TCEAL2, RP11-136C24, RPS24P17, PMS2P7, H2AC17, ZFHX3, ZNG1E, RP11-719L21, SYNGR4, WDR74,
KCNN2, TMEM217, KRT8P50, HMGA1P6, CSRNP1, SNAI1, RP11-778J16, RP11-15K19, NSFP1, HNRNPA1P67, TPTEP1, KRT18P9, GAPDHP58, RPL14P1, RPL7P9, RP1-172N19, S100Z, RPSAP9, RPL14P3, TSNAX-DISC1, KLRC2, AF131216, GYPC, RP11-156P1, JPH3,
RP5-1174J21, PRDX2P1, RP11-435I10, RPL21P67, CH17-260O16, KRT83, RGS2, ALDH8A1, RP11-288E14, RSL24D1P11, AC002056, AC007325, AL513122, UBE2CP4, ZNF235, RP11-452N17, RP11-157G21, H4C8, RP1-232L22, MPZ, ZNF20, EGR3, RP11-302B13, RPL21P123, AC138744,
AC010970, EEF1E1-BLOC1S5, ACTBP7, CTAGE3P, RP11-125H8, FKBP1C, UBA52P3, RP11-333A23, ULBP3, RP11-458I7, AC108479, PFN4, SCAND3, SNX6P1, YAE1, EPHX2, RP11-196G11, CALM2P4, ZC3H12A, PEBP4, RP11-510I21, RP11-234N17, RP11-641D5, MSTO2P, RP11-729L2,
CTD-2315A10, GSTT2, RP11-50D9, C1GALT1C1L, C5orf46, CHCHD10, ARL10, EIF4BP6, HNRNPA1P12, CXXC4, RP11-475E11, NPM1P34, MT1E, AC009302, RP11-98E6, KLF6, ST13P11, FAM86FP, TAF1D, RP11-972K6, AC243587, ZIK1, AXDND1, RP11-624D20, CKS1BP7,
XXBAC-BPG32J3, H1-6, RP11-552E4, RP11-323I15, ST13P13, PPIAL4E, FABP5P2, LDHAP5, ZNF728, RP11-20I23, SPANXD, RP11-77G22, RPL7L1P4, URGCP-MRPS24, H2AC14, RPL21P4, RP11-296O14, KB-1589B1, U2AF1, MT1M, RP5-961K14

Down-regulated or lower (496):
AC090498, ACLY, ACTG1, ACTN1, ACTN4, ACTR2, ACTR3, ADD1, ADRM1, AHNAK, ALDOA, ANKRD1, ANLN, ANXA1, ANXA2, ANXA6, AP2B1, AP2M1, APLP2, ARCN1, ARF1, ARF4, ARF6, ARHGAP29, ARHGDIA,
ARPC1B, ATAD2, ATP1A1, ATP5F1A, ATP5F1B, ATP5MC3, AXL, B2M, BAG6, BANF1, BCL2L1, BSG, BTF3, BUB3, BZW1, CALM2, CALM3, CALR, CANX, CAP1, CAPG, CAPN1, CAPN2, CAPNS1, CAST,
CAV1, CAVIN1, CCN1, CCNB1, CCND1, CCT3, CCT4, CCT5, CCT6A, CCT7, CCT8, CD151, CDC20, CDC37, CDC42, CDK1, CENPF, CFL1, CHCHD2, CHD4, CKAP5, CKS1B, CLIC1, CLIC4, CLTC,
CNN3, CNOT1, COPA, COPB1, CORO1C, CPNE1, CSDE1, CSE1L, CSNK1A1, CTNNA1, CTNNAL1, CTNNB1, CTSD, DDB1, DDX17, DDX39B, DDX3X, DDX6, DEK, DHX9, DNAJA1, DNAJB6, DNM2, DNMT1, DPYSL2,
DRAP1, DUSP4, DUSP6, DYNC1H1, EEF1A1, EEF1A1P5, EEF1G, EEF2, EFTUD2, EIF1, EIF2S1, EIF2S2, EIF3A, EIF3B, EIF3CL, EIF4A1, EIF4A3, EIF4G1, EIF4G2, EIF4H, EIF5A, EIF6, ENO1, ERBIN, ERRFI1,
ETS1, EWSR1, EZR, FASN, FBL, FCGR2A, FDPS, FEN1, FKBP1A, FKBP8, FLII, FLNA, FLNB, FLNC, FLOT1, FN1, FOSL1, FTH1, FTL, G3BP1, GANAB, GAPDH, GHITM, GIPC1, GLO1,
GLUD1, GNAI2, GNAS, GNB1, GNB2, H1-2, H1-4, H2AC18, H2AC6, H2AZ1, H2BC11, H2BC18, H3-3A, H3-3B, H3C10, H3C2, H3C3, H4C11, H4C14, H4C2, HCFC1, HDGF, HDLBP, HIF1A, HINT1,
HLA-A, HLA-B, HMGA1, HMGB1, HMGB1P5, HMGB2, HMGN2, HNRNPA1, HNRNPA2B1, HNRNPAB, HNRNPC, HNRNPD, HNRNPF, HNRNPH1, HNRNPK, HNRNPL, HNRNPM, HNRNPU, HNRNPUL1, HSP90AA1, HSP90AB1, HSP90B1, HSPA1B, HSPA4, HSPA5,
HSPA8, HSPB1, HSPD1, HUWE1, IARS1, IGFBP4, IGFBP7, ILF2, ILF3, ILK, IMPDH2, IQGAP1, ITGA3, ITGB1, ITPR3, KHSRP, KIF5B, KPNA2, KPNB1, KRT19, KRT7, KRT8, LARP1, LASP1, LDHA,
LDHB, LGALS1, LMNA, LMNB2, LRRC59, MACF1, MACROH2A1, MAGED2, MAP1B, MAP4, MAPK14, MAPRE1, MATR3, MCM3, MCM7, MICAL2, MIF, MKI67, MMP14, MORF4L1, MPRIP, MSN, MT-ATP6, MT-CO1, MT-CO2,
MT-CO3, MT-CYB, MT-ND1, MT-ND2, MT-ND4, MT-ND5, MTA2, MTCH1, MTRNR2L12, MTRNR2L8, MYH9, MYL12A, MYL12B, MYL6, MYO1C, MYOF, NAA15, NCAPD2, NCAPG, NCKAP1, NDRG1, NIBAN2, NONO, NPM1, NQO1,
NUCKS1, NUCLEOLIN, NUDC, NUMA1, OAZ1, P4HB, PA2G4, PABPC1, PAFAH1B1, PAICS, PALM2AKAP2, PARP1, PCBP2, PEA15, PFKP, PFN1, PGAM1, PGK1, PHB1, PHLDA1, PICALM, PKM, PKN1, PLCG2, PLEC,
PLIN3, PLP2, PLS3, POLR2A, PPIA, PPP1CA, PPP1CC, PPP2CA, PPP2R1A, PPP2R5D, PRKAR1A, PRMT1, PRPF8, PRRC2A, PSAP, PSMA7, PSMC3, PSMD1, PSMD2, PSME3, PTBP1, PTGES3, PTTG1IP, PXN, QSOX1,
RAB1B, RAB7A, RAC1, RACK1, RAD21, RAD23B, RALY, RAN, RANBP1, RANGAP1, RBBP7, RHOA, RHOC, RNH1, RPL10, RPL10A, RPL11, RPL12, RPL13, RPL13A, RPL14, RPL15, RPL17, RPL18, RPL18A,
RPL19, RPL21, RPL23, RPL23A, RPL24, RPL26, RPL27, RPL27A, RPL28, RPL29, RPL3, RPL30, RPL31, RPL32, RPL34, RPL35, RPL35A, RPL36, RPL36AL, RPL37, RPL37A, RPL38, RPL4, RPL41, RPL5,
RPL6, RPL7, RPL7A, RPL7L1, RPL8, RPL9P8, RPLP0, RPLP1, RPLP2, RPS10, RPS11, RPS12, RPS14, RPS15, RPS15A, RPS16, RPS17, RPS18, RPS19, RPS2, RPS21, RPS23, RPS24, RPS25, RPS26,
RPS27A, RPS29, RPS3, RPS3A, RPS4X, RPS5, RPS6, RPS7, RPS8, RPS9, RPSA, RRM1, RTN4, S100A10, S100A11, S100A16, SARS1, SCD, SERBP1, SERPINE1, SET, SF1, SF3B2, SIAE, SLC16A3,
SLC25A3, SLC25A5, SLC25A6, SLC2A1, SMC4, SMURF2, SNRNP200, SNRPB, SOX9, SPATS2L, SPTBN1, SQSTM1, SRPK1, SRRM2, SRSF3, SSRP1, STIP1, STMN1, SUPT16H, SYNCRIP, TACC3, TAGLN2, TARS1, TGM2, THBS1,
TIMP2, TK1, TKT, TLN1, TMPO, TMSB10, TNPO1, TOP2A, TPI1, TPM3, TPM4, TPT1, TPX2, TRIM28, TUBA1B, TUBA1C, TUBB, TUBB4B, TUBB6, TXN, TXNIP, TXNRD1, U2AF2, UBA1, UBA52,
UBB, UBC, UBE2S, UBQLN1, UNC13D, USP9X, VARS1, VCP, VDAC1, VDAC2, VIM, WDR1, XPO1, XRCC5, XRCC6, YAP1, YBX1, YWHAB, YWHAE, YWHAQ, YWHAZ
